# Cell-essential genes in NCI-H1581

Organism: Homo sapiens
Source: BioGRID ORCS
Library: Avana (CRISPRn, knockout, Cas9)
Format: Pool, negative selection
Genes scored: 17670
Analysis: CERES
Hit criterion: Score.2 (FDR) < 0.05
Study: Meyers RM (2017), PMID 29083409

To identify gene hits at an FDR < 0.05, ORCS estimated FDRs for the CERES Avana dataset using customized gold-standard positive and negative sets of genes. The custom positive set included genes essential in at least 90% of cell lines in both the CERES Avana dataset (PMID:29083409) and the 10 lines included in Bertomeu et al. (PMID:29038160). The custom negative set included genes essential in zero cell lines from one of the two datasets and in <=10% of the other dataset.

Hits (2143):
EEF2 SS18L2 POLR2L RAN RPL12 MYC CDC45 PSMA3 CHAF1B RPS11 SARS1 RACK1 CCT3 ESPL1 PSMB3 SNRPB RPS20 RUVBL1 BUB3 SNRPD1 DDB1 SNRNP200 GINS2 CDC123 DBR1
PHF5A ANKLE2 POLR3A RPL23 PSMA6 PSMD7 PSMA1 AIRIM TXNL4A POLR1C WDR82 TRMT112 FAU WDR43 TBC1D3C PSMB6 PCNA VPS25 ATP6V1B2 NCBP2 AARS1 RNGTT EIF2S1 ETF1 UTP4
SNRPF LSM2 RFC3 PSMB5 PAFAH1B1 RPL37 SF3A1 COPS6 POLR3K POLR3H POLR2J OSGEP PSMD14 SMU1 LUC7L3 SNRPE WDR18 PMPCA CDC27 CDCA8 POLR2I RFC2 DNAJC17 TBCB COPB1
GUK1 FARSB XAB2 PFDN2 RPP21 DPAGT1 POP5 RBM22 TUBB SCAP SDE2 DDX49 KIF11 SNRPD2 CNOT3 WEE1 POLD3 RPL27 UTP15 DONSON YARS2 HAUS1 KPNB1 LRR1 PDRG1
CDK1 NELFB LONP1 DHX37 MIS18A SAE1 ALDOA SNAPC5 SF3B4 DYNLRB1 MARS2 ATP6V0C CDK7 RPL18 PRPF8 DTYMK SNRNP25 CDC23 PLK1 NEDD1 RPL4 PRPF31 DDX56 RPL11 PDCD2
HNRNPK SRSF7 BUD31 POLR2E CLNS1A CDC16 GPN2 TRIAP1 PSMD6 RNPC3 ZMAT2 RPL9 ANAPC11 TBC1D3H SRSF2 HSPA9 RBM8A TSR1 RPS16 CENPW RPS9 RPS6 RUVBL2 THAP1 SPC24
COPS5 CPSF4 CDC20 XRCC6 MAK16 INTS11 PSMA7 MRPL21 YARS1 PPWD1 CCNA2 SNAPC1 TIMM10 MMS22L POLR2B TCP1 HAUS5 VCP DDX55 RRM2 PPP2R1A EIF4A1 EXOSC8 KARS1 EIF3A
DDX41 H3C15 RPL32 SF1 ATP6V1F QARS1 SF3A2 DDX47 CHAF1A CRCP EIF3G RPS13 SNRPA1 POLE PSMA5 INTS3 RRM1 UBTF SUPT5H PELP1 CDC5L PSMB4 RPS15A GEMIN5 TUBGCP2
TAF6 FBL LTO1 U2AF2 SOD1 CHMP6 MED30 MED11 CIAO3 RPA1 SBDS SF3B5 TIMELESS PRELID1 RPS29 COPA NIP7 PELO TXN SRSF3 EMC3 CCT4 CDC7 NEDD8 NARS1
ARL2 TRRAP TOMM22 SMC2 PSMA2 BUB1B U2AF1 KIF18A ZPR1 ATL2 SPOUT1 ELP1 RCC1 MAD2L2 YKT6 PRPF19 POLR2C URB1 UBL5 GINS1 TRNT1 SNAPC3 PWP2 YJU2 MDN1
GSPT1 RPL14 ATP2A2 MCM7 AFG2B TRAPPC3 DUT NCAPG PMPCB GGPS1 ZNHIT2 KIF23 SFPQ HYOU1 GTF3A MCM5 TAF1C NACA CENATAC DHX33 TAMM41 ELP6 RABGGTA TOP2A SNAPC2
RACGAP1 SAP30BP NUP43 POLR2A SYS1 EIF3CL CHMP2A RPLP0 SNU13 NOL6 NSF PRPF38A DHX8 WDR5 RBM25 RPL19 UBE2M PPP4C NCBP1 WDR74 NOL9 HSPE1 TANGO6 WBP11 CSNK2B
TPX2 RPS25 EIF4A3 ARMC7 DHX15 PPP2CA CENPN SSU72 ATP6V1G1 TRAPPC1 COPB2 EIF3B PSMD4 HIRA CHEK1 SNRPG POLR3B RSL24D1 CDIPT TARS1 TRAIP GPN1 MTREX PSMG4 UTP20
PRPF6 UBA2 VPS41 GPN3 DCTN5 ELOB ELL RPL7 RPL3 PUF60 PCBP2 YRDC EIF3E THOC7 SBNO1 CLTC RPLP2 MRPS11 DTL SUPT6H MED8 METTL16 GTF2B NFS1 BIRC5
SRBD1 DDX24 RPL24 ALG2 SF3B3 DHPS ALG11 ATP6V0B DYNC1I2 TUT1 RTCB PRMT5 POLR1A SLU7 MRPL33 EIF3I SEC13 RAE1 RPL7A CHCHD4 PCF11 CLP1 RPL10A RPAP1 ANAPC2
DDX54 CPSF1 ZMAT5 IARS1 MVK RAD9A PSMA4 NMD3 MTBP HARS1 DYNC1H1 USP5 NUP85 NUDT21 WDR55 EIF5 BUD23 PSMC5 RPS8 RPL17 NUS1 RPL18A CENPK RPS19 PRPF38B
EIF3M NMT1 PPA1 RPP40 MNAT1 IMP3 RPS28 MRPS23 CIAO1 NOP2 NOP58 ST20-MTHFS GRB2 CHD4 ACTR6 GTF2A2 CSE1L RPL31 GAPDH ELP5 RRN3 MTOR BORA SAP18 XRN2
CACTIN ARIH1 PDCD11 NIFK EIF3D ZBTB11 EIF1AD MRPL57 MARS1 SNRNP70 RABGGTB CRNKL1 SNRPC SMG1 DHDDS MRPL49 EXOSC6 CPSF2 RMP64 SRSF11 XPO1 NAA50 CDK9 ARCN1 PAM16
ROMO1 TAF7 PRC1 BRF2 RPS14 HINFP ATP6V1A NUF2 ILF3 RRP12 BRD4 CKAP5 ZNF574 ACTL6A MCM2 SNW1 MIS18BP1 RPS17 ERH WDR77 HARS2 IMP4 LSM7 SMN2 NUP93
WARS1 PRELID3B CDC37 RPS3 NCAPD3 TTC27 RBM14 UFD1 PRMT1 RNMT PLA2G10 RPL27A RBBP4 RRS1 FNTB ORC6 RPS18 KRR1 RPL35 RPL13 LYRM4 GARS1 PIK3C3 LETM1 IARS2
HNRNPC PPP1R12A POLR2D COPS3 MRPL10 PCID2 PRIM1 SNRPD3 VARS1 RFT1 PMF1 NOC3L DAD1 DMAP1 RPL23A TOP3A TNPO3 NOP16 RPA3 ISCU PAK1IP1 EIF5A MFAP1 MASTL RPS24
SF3B1 MRPS5 EIF2B3 PSMD13 ALG1 RNPS1 CCT5 CHERP UQCRFS1 EPRS1 THOC3 AURKB SRFBP1 RPS5 IK THOC5 CCNH SRP14 RPA2 UBE2I NDOR1 ALG14 RPS3A NFYC MCM4
RPS12 DDX10 RBBP5 RPAIN PGS1 CDCA5 TTI2 PSMC3 SEC61A1 NUTF2 TOMM40 NOP10 TONSL CCT2 EXOSC4 MED22 GTF2E1 PHB1 PSMB2 MRPL43 UBE2N GNB1L MTPAP TUBG1 RSL1D1
SEH1L TARDBP CAPZB SYMPK ELP3 SMG5 TRAPPC8 HSPD1 SRP54 GEMIN6 CDT1 GRPEL1 WDR75 MRPL15 EXOSC2 MED26 PPA2 NDC80 NHLRC2 PAF1 TTI1 KRABD5 EARS2 POLE2 LSM4
RPL5 ACTR2 CHORDC1 DDX11 RPL8 NRDE2 RPS27A INTS4 RBM39 CIAO2B NSMCE1 HNRNPM WDR24 SUPV3L1 LSM8 NELFA WDR3 SNRNP35 PPP1R8 CWC22 PFDN1 ECT2 PLK4 RBBP8 CHMP4B
USP36 EMC1 NUP205 RPL37A TIMM44 EXOSC10 ACTR8 RPN1 AURKA CFAP298 PSMD3 NLE1 DCTN6 NCAPG2 NVL THAP11 MRPL12 EIF2B2 GTPBP4 NOL10 NDUFS5 NPLOC4 HEATR1 RPP30 POLR1E
TRAPPC4 SLC39A7 COPS8 TUBGCP3 SRP72 ISY1 KRI1 ANAPC4 CTCF TMA16 RIOK2 CNIH4 FOXD4 CPSF3 TMED7 MAU2 GBF1 SURF6 CCAR1 COG3 SF3B2 TMEM258 VPS18 MYBBP1A RARS2
PSMG3 ILF2 KAT8 AHCTF1 PRPF4 CARS1 H2BC11 NOP56 RPL36 CYCS UBE2L3 GRWD1 TRAPPC11 SON THG1L PAXBP1 PFDN6 SASS6 MCM6 POLR2F BMS1 DNM2 EMC7 RBM17 EFTUD2
RAD21 IPO7 NAPA MRPL14 MRPL4 NRF1 NAE1 RBM48 MSTO1 ATP5F1B POLA2 GINS4 INTS9 MRPL32 ANKRD20A2P RPL26 PTPN23 SNRNP27 NUP88 MCM3AP RTTN ANAPC15 DPH3 PI4KA INCENP
ECD OIP5 ADSL NHP2 MRPL16 PPP6C NAT10 CHCHD1 SMG6 COPZ1 METTL1 CTNNBL1 VMA22 MRPS6 COPE AQR BYSL SMC4 MRPS21 PPP1R2 MMS19 CMPK1 ARGLU1 UPF2 INTS5
NUP133 CHMP5 ATP1A1 POLR2K RFC5 TOMM20 ATP5F1E EIF4E AFG3L2 COX7C USP7 SKA3 MRPS34 PWP1 GPS1 UBR4 POLR3F PES1 MRPL39 GTF3C6 TARS2 NOC4L TUBGCP4 GINS3 GNL2
LSG1 POLD1 VPS51 SHQ1 EIF4G2 EXOSC5 RPL15 TIMM13 GFER NSMCE3 SMC3 SACM1L LRPPRC NOL8 ESS2 MED17 NOTCH2NLA SLC7A5 PCBP1 NDUFA11 KTI12 DNAJA3 KIN SRSF1 RPP14
HAUS6 TXNRD1 ERCC2 MRPL34 ANAPC13 SGF29 CMTR1 HYPK GNL3 NDUFB6 CDAN1 PPP1R10 BDP1 CUL1 PHAX RMI1 UBA3 GLE1 MED7 TTC1 KANSL3 MED6 BANF1 DARS1 UQCRC2
TAF5 HSPA5 RBBP6 CYC1 TFAM RNF168 ACSL3 ATP5F1C VPS13D XRCC3 SART3 URI1 MAT2A UPF1 MRPS14 NCAPD2 MRPS16 NAA15 FDPS CSTF1 GMPS FIP1L1 VIRMA TUBGCP5 PTPA
TBCA AFG2A NOP53 BCLAF1 FCF1 ABCE1 NOP14 TUBB8 UTP3 INTS1 TICRR SPC25 ATP5ME BCL2L1 THOC1 SNIP1 ANAPC5 EEF1A1 SYF2 HNRNPH1 PHB2 NSA2 SNF8 EIF6 RBM19
ZNG1B NUDC NOB1 SRCAP CDC6 CDC42 PPAN GTF2F2 DDX23 VMP1 HMGCR ABCF1 HEMK2 ZNF830 BRIX1 AQP7 YJU2B GTF2H4 SF3A3 MRPL53 MRPL41 ATP6V1E1 POLR3E DOHH AGAP6
LCMT1 MED4 CEP131 NPAT VPS33A NUP214 HNRNPU CCDC86 SLC25A3 IPO9 MED1 FMC1-LUC7L2 RPL6 DDX51 TRAPPC5 POLR2G IPO13 EEF2KMT SMNDC1 RPS23 RRP7A CIAPIN1 MRPL27 TOPBP1 HAMP
PPP1R15B POTEG LSM3 MRPL18 NXF1 TBL3 EIF3H MRPS24 PNPT1 CEBPZ COA7 ACTR1A PSMC2 PSMC6 CLASRP MVD USPL1 DCLRE1B KCMF1 TINF2 UTP18 CINP TUBE1 NCAPH2 MEPCE
MED21 VPS28 TRA2B ESF1 DNAJC11 ZNF492 NDUFAB1 PRPF3 MPHOSPH10 VMA12 PSMG1 MAGOH NOP9 MRPS12 COPS4 FARS2 PSMD1 MRPS31 CTNNB1 EIF2B1 NUBP2 SGO1 PPIE FARSA EXOSC3
MEN1 RTF2 CRLS1 COQ4 PSMC1 CCNB1 UBAP1 PABPC1 AHCY AAMP HNRNPL BANP PTAR1 UQCRH BOP1 SRRM1 MRPL17 PARS2 RPL34 DOLK CDC40 DDX42 COASY PKMYT1 RPS2
DDX27 TFIP11 SSRP1 GGTLC2 JAZF1 TSPYL5 HDAC3 RPLP1 PSMD12 UFM1 URM1 LARS2 MED9 TMED2 VARS2 GEMIN4 EP400 PRRC2A SNAPC4 POLR2H WDHD1 TPR CTPS1 ZNF559 MRPS22
SCD TOE1 TBCD EIF3F AK6 POLR3C EBNA1BP2 CTU2 TPT1 CUL2 NUBP1 TBCC MBTPS1 POLR1F FAM86B1 IFITM3 DENR ANAPC1 NUP62 RIOK1 SARS2 ATP5F1D PPARGC1B RGPD6 MLST8
MED18 GFM1 DIS3 PRORP CTDP1 TUBA1C PTCD3 TPI1 DR1 TELO2 SDHD MIOS TSG101 GTF3C1 WNK1 NUP160 TAF8 U2SURP MYBL2 CCT8 NRBP1 METTL14 RPN2 NDUFB4 POP1
POLD2 TSEN2 BRCA2 NR2C2AP POLR3D MCL1 RPTOR PTDSS1 RANGAP1 RBM28 VPS54 RRP1 GTF2H2C PKM RAD51D IPO11 CRKL GTF2H1 XPO5 UBA52 DDOST MRTO4 MRPL20 SRP9 GOSR2
CCT6A RCL1 GMPPB LSM11 RPS15 NDE1 CCDC174 ADAT2 LARS1 PREB SART1 MRPS35 PSMD2 DNAJC9 YEATS4 METAP2 PPIL4 NDUFS2 EEF1G RPE SNRNP40 SUGP1 FBXO5 CFAP20 EIF2B4
CEPT1 YBX1 SCFD1 WDR4 STX5 KDM2A FDXR SIN3A ZNF207 SETD1A SRRM2 GET3 NDUFA8 AHCYL1 STX18 SOD2 MARCHF5 POLR1B RNF4 PRPF40A POLR1H RBM42 ATP5MF SPDL1 GTF2A1
CENPP MRPL55 GRSF1 LENG8 SEC61G ELAC2 PLRG1 EMC4 PMVK WDR12 PABPN1 LSM6 EWSR1 LCE1C MRPL54 GSTT2B UBE2D3 WDR7 RPAP2 GTF3C5 STRAP RIC1 SPCS2 SPATA31A6 RAD17
SLC25A26 ZBTB17 RBMXL1 MOCS3 DDX20 CENPH SPRTN INTS7 NFRKB TIMM22 KAT5 GET1 NAA35 ATR VPS35 RNF20 NUCB1 TUBA1B AARS2 NUDCD3 PPP4R2 CEP43 PSMC4 ZNF442 UBE2S
SFSWAP NCAPH POLRMT TTF2 MICOS10 PPP1R7 GTF2E2 CFD TIMM29 EIF4G1 EIF3L SUGT1 NPIPA1 REXO2 ZMYND8 PGD MRPL23 CARS2 TWNK TERF2 MRPS18B SLC7A6OS MRPS10 MCM3 PNKP
NBAS DCTN3 MRPS25 MRPL2 RAD51 RPL38 CPSF6 DHFR TTK RPL17-C18orf32 DDX59 POLR1G FAF2 TFB2M PSMB7 HSCB SPCS3 TAF10 XRCC2 MTG2 UQCRC1 RPF1 RPF2 RABIF XYLT2
CSTF3 NDUFA2 DNAAF10 COX6C MRPL3 PFN1 TEDC1 C9orf78 SEPHS2 SRSF10 STIL NUP98 FAM25G 729574 SMG7 H3C13 ZCRB1 FASTKD5 HJURP DAP3 MRPL24 METTL17 HS6ST1 SKIC8 NUDT4
BCS1L NDC1 MRM2 STRIP1 DDX6 NOPCHAP1 ZNG1C ITGB7 EFL1 CENPA SRF EIF2B5 TGS1 SRP19 MRPL38 TAF1B REV3L TXNL4B MRPS9 TIMM9 COX10 CXXC1 RPS27 CHD7 CHMP3
SDC1 MRPL35 VPS29 SSBP1 MRPL19 NIPBL TTC4 ATP5F1A UQCR10 MRPL45 RNF8 GTF3C2 FNTA EIF4B ACTR10 ACO2 PPP1R11 RPP38 TRIT1 NDUFAF1 TSEN54 H2AC13 OR4F4 USE1 MRPS27
RAD51C MRPL46 POLG SRP68 GOLGA8K GJA3 H3-3A ATRIP C1QBP TSEN34 GEMIN7 DCTN4 VPS52 USF2 DPH6 TEX10 DHX36 BRF1 PET117 TRNAU1AP COX15 H2AC20 NDUFB8 KLC2 MRPL50
H2BC13 DHX30 RPAP3 NFATC2IP MCMBP SEC63 ZNF816-ZNF321P RPS19BP1 GTF3C4 YAE1 TERF1 SMC5 KANSL2 COX5B PSME1 MRGBP URB2 ATP6V1H PSMG2 GAK DDX1 TRMT5 CDK2 NOLC1 OSTC
HAUS8 SLC25A10 NUMA1 CPAP NELFCD KRTAP4-2 NOL12 XRCC5 LRRC37A3 TP53RK ATP6V1C1 CAMLG ZNHIT6 FGF10 SLC30A9 COG2 RUMY2 EXOSC7 CNOT2 METTL3 RFC4 FZR1 ARPC4 NUP107 ARFRP1
TADA3 UROD EXT1 DICER1 MST1 RPSA PPIH CDC73 SKP1 RNF40 SRPRA BUB1 SUMO2 CNOT1 SEC61B QRSL1 YEATS2 RRP15 HSPA14 CCDC59 NDUFAF3 PPIA SEC16A TEDC2 PTPN11
UQCC2 MRPL36 PSMD11 MED29 AKIRIN2 MED28 ZFP69B GTPBP10 ZC3H8 VHL CNN2 RBAK-RBAKDN ZNHIT3 IFITM2 TICAM2 DDX46 VEZT YY1 SARNP PDE4DIP PSMB1 TSLIG3B DNAJC8 ISCA2 MIS12
MALSU1 COPS2 ZNF407 TLN1 CHMP7 WDR46 CS NFYB TSFM ZNF468 SRRT TPP2 CEP85 E4F1 NOM1 ANKRD49 CEP192 SEPSECS FERMT2 MRPL28 GLRX5 TMX2 KDM8 MRPL40 ELP4
NDUFAF8 UQCC1 DHX16 PTPMT1 HMGCS1 SUPT16H DDX18 BCAR1 SAMM50 LAMTOR4 EMC6 NUP155 FEN1 NDUFA6 ZCCHC9 EEF1B2 OGDH SREBF1 HAUS4 CHTOP ZNF217 RPUSD4 ISG20L2 DSN1 RBX1
TRAF2 MANF NDUFA10 RGP1 SKP2 RNF14 SDHC PPM1E OLFML3 UQCRB LINC03124 OR5K2 PSMD8 POGZ CHMP1A CLSPN GOLGA6A ZNF253 OBP2A ATXN7L3 DIMT1 PPRC1 COX17 JMJD6 RPUSD3
UTP11 LSM5 RAB10 GPHRA C19orf53 DNM1L EPN3 TCF7L2 CWF19L2 PAGR1 NBPF3 ZNF658 CENPE CWC27 PYROXD1 CHTF8 HAUS3 UPF3A NOL11 DIDO1 COG4 ICE1 MGAT1 COX6B1 CACNB3
DNLZ ARMC5 H2BC6 INO80 SLC35B1 TMSB10 PRPF39 FRG2 RARS1 MRPS18C INS MIPEP GTF2H2 ARPC3 ATP5PB TBCE BCL2L2 CDC26 ATF4 PYM1 EXOC4 POP7 INTS14 SNRPB2 SERBP1
ATP5PF CABIN1 TMED8 PDCL OR11H1 ZNF317 OR1D2 ORC1 DCTN2 RPL36AL MRPL47 ADAT3 RCC1L GALP DHX9 FGFR2 NDUFB3 HMGB1 PGAM1 NDUFB10 HLA-C RPL7L1 H2AX PPIL2 GLMN
UBE2J2 PPP1CB CCP110 ZNF382 COQ5 ELOA3BP ATP5MG SSBP3 MRPL9 THOC6 PSTK TKT NDUFS8 OR7D4 COA6 SUPT4H1 PNN ZC3H18 UNC50 EPC2 WDR70 ELP2 EXT2 AGAP5 PTCD1
USP8 RANBP2 MRPL51 NDUFB9 HSPE1-MOB4 MYO1H PIAS1 DDX5 PPAT LTV1 ZNF763 UBC PALB2 CEP152 COX5A MTERF4 ACTR1B TAF2 DBF4 MOG VPS39 RSRC2 FNBP4 SENP6 DARS2
EXOC3 FOXD4L6 POLG2 CTU1 ORC5 MRPS7 PDCD5 SNUPN MAX PTK2 BNIP1 NSMCE2 NBPF11 PPIL1 ORC3 HMGN2 DDX21 RAC1 WTAP TBP CYP2A13 RRP9 NDUFA13 MRPL22 RER1
MRM3 INTS13 ETFB CENPT KRTAP5-7 NKAPD1 COG7 GTF2H3 H2BC4 RPL13A PDAP1 NCKAP1 UTP25 UTP23 MED19 SEM1 LDB1 RBM18 NPIPA5 GYS1 TSC22D2 TACC3 NOL7 COG6 POP4
RPIA CXCL14 IMPDH2 GPI ASF1B ELMO2 NSUN4 RPL28 NOC2L KRT8 HGS BRD8 MRPL13 NUP58 TUBA3D TAF6L MEAF6 WDR83 CHLSN LSM10 MRPS28 HNRNPR USP39 PHIP RAB7A
DPY30 DRAP1 SLC38A2 PSPC1 OR7A17 OR1E2 UBA5 TBC1D28 COXFA4 MRPL37 PGM5 NUCLEOLIN RFC1 BORCS8 UCHL5 GPATCH1 HIGD2A BTAF1 DNAJC13 NAA25 UBE2C MRPL1 H2AZ1 AMBRA1 FAM32A
NDUFC2 PAXIP1 PCNT ZNF629 DPM2 PLGLB2 MED10 MRPL48 TIMM23 NPIPB6 NBEAL1 PALM2AKAP2 MYADM ZW10 NAF1 TCOF1 DNM1 NDUFS3 OR1J1 FCGR1BP MRPS26 COG1 NUP54 UQCRQ CDK11A
TRUB2 TRPV3 PARN TCERG1 ZNF335 NPIPB5 TUBD1 SRSF6 TAF3 STRN MTRNR2L8 NDUFS1 MED27 PPY COX11 H2AC12 GADD45GIP1 PMM2 DDI2 TYMS KCNJ4 SLC3A2 TAF5L ARMC6 KIF14
DYNLL1 TTF1 PPAN-P2RY11 TNPO1 NASP LINC02875 PCYT1A UBR5 KNTC1 ISL1 MAD2L1 CPAMD8 TPRKB LENG1 RFK SPRING1 MTRNR2L1 IGSF3 ZNF254 DYRK1A BRCA1 DDX19B PFDN5 CNOT9 TVP23C
NDUFB2 SETD2 UBE2G2 CRIPTO BCAS2 HECTD1 OR2M3 KRT10 SPNS1 SEC62 COQ7 LSM12 INTS15 AURKAIP1 INTS2 KCNC3 BRPF1 TADA1 TAF4 COQ2 NDUFV2 METAP1 EXOC2 TMEM184A ST20
RPS7 KNL1 STARD7 RNF103 OTOP1 ALYREF NDUFB7 POU5F1B SCO1 NDUFS7 AASDHPPT ATP5PO ZNF155 ADNP IGSF5 TIPIN KIF20A SUPT20H PPP2R2A EEFSEC ANAPC10 PSAT1 PRDM10 GATAD2A ARHGEF7
PISD PDPK1 ACIN1 SMARCB1 ZFP90 DPM3 GRAMD1A CTDNEP1 TOMM70 MTERF3 AP3B1 RPRD1B RTF1 DERL2 ZNF506 TUBGCP6 TUFM MINDY2 FXN RBM4 ALG1L1P TRIM37 ZNF236 CWC25 APOC1
EXOC7 COPG1 UMPS TUBA1A COMMD8 WDR83OS DIAPH1 GLRX3 PSG8 COA3 RTEL1 HSD17B12 SINHCAF FAM133B MRPS2 EP300 ZEB2 ERAL1 TOR2A WDR25 SRPRB SIGLEC14 OR7G2 EXOSC9 REV1
RPL41 ABCG1 DDX28 IFT70A RTRAF H2AC4 EIF4E2 DDX19A YPEL5 RINT1 ZBTB7A ERCC3 RBSN MEX3A DNAAF5 MRPS18A E2F6 CDK6 TIMCC ZRANB2 PTMA LIN54 PTBP1 HUS1 ZNF676
CSDE1 HCRTR1 ITGAV PRODH2 HAX1 SUCO PC SDAD1 GCN1 VPS72 USP10 DNTTIP2 TMEM240 NAA20 CCT7 SPDYE1 VDAC1 ARRB1 NFE2L3 FTSJ3 TFB1M FAM120A2P HOXD13 SF3B6 OR4F21
MZT1 ARGFX TNNT2 GOLGA8N EXOC5 DDTL TOP1 NDUFB5 VPS16 PPP2R3C ASB4 MRE11 FLT3LG NSL1 SYT1 CENPC EED OR2T5 ZNF622 USP18 LLPH SNRNP48 SUDS3 DRG1 CBX1
VPS45 MIMS1 PFAS PLEKHN1 CCNK XRCC4 ZBTB35 GSDMA NDUFA9 CAP1 DLG1 MSRB1 H2BC18 EIF3J CHCHD2 EIF1 NOS1AP ATP1B3 ZER1 GATC WASHC3 NMNAT1 POC1A TAF12 SLC39A10
GOLGA6L1 COX19 OGFR SCNM1 MKRN1 RHOA NDUFA5 MTG1 PIK3R4 KIFC2 OR7A10 SCAF1 MRPS17 CDRT15P3 XRN1 UBXN4 RITA1 ANGEL1 FSAF1 HOXC10 MKNK1 PRPF18 CUL7 DPY19L2 SNRPA
CDCA3 PCED1B OR3A3 SDHB NXT1 FEM1A SMAGP CORO7-PAM16 COX18 CLUH CTDSP1 VKORC1L1 NDUFAF7 ACHE ZC3H4 RAB18 CCDC144A MED20 WDR54 MAN1A2 KMT2D BARD1 NUP153 BCAN CCDC9
SMC6 ZNF174 GPR137 ENSA STMN1 SREK1 CHTF18 TIPRL SPATA31A5 LRRC37B CFDP1 ZSCAN20 GOLGA6L10 SMARCA5 EGLN2 EBI3 DHODH NPC1L1 TAF1A FBLIM1 PDCD6 ASPM HSP90B1 UBE2K ESRRA
RBFA UNC45A EXOSC1 WSCD2 RPL29 SPAG5 ZNF33B H2AC18 TMEM130 GPAT2 ENO1 SAP130 SLC35B2 SURF1 UTP6 DNAJA1 UGP2 KMT2B GUCA2A TRMT61A THAP12 NOA1 SEMA6B MRPL58 RHEB
CCDC144NL GON4L TFRC SDHAF1 KRT17 MTRFR BUD13 SETDB1 PDCD7 ZFAND5 STIMATE-MUSTN1 MCAT SLC39A5 PA2G4 TULP2 PPME1 KLHL11 LARP4

Cells: NCI-H1581 (Non-Small Cell Lung Cancer Cell Line)
Setup: Timecourse, 21 Days
Phenotype: cell proliferation
